Gene set: CA-23-BW20_0.01uM
Species: Homo sapiens
Database: Harmonizome dataset NIBR DRUG-seq U2OS MoA Box Gene Expression Profiles
Description: Dose=0.01uM, {1-[(5-Chloro-2,4-dimethoxy-phenylcarbamoyl)-methyl]-2,4-dioxo-1,4-dihydro-2H-quinazolin-3-yl}-acetic acid, S1PR2 antagonist targeting S1PR2 (Novartis, 24896589)
Link: https://pubchem.ncbi.nlm.nih.gov/compound/24896589
Set type: drug perturbation
Association: gene-drug perturbation associations by differential expression of gene following drug perturbation
Measurement: gene expression by RNA-seq

Increased expression (8):
LMNA, SNU13, ATP5F1E, RPS28, FAU, TIMM8B, NT5C, SRMS

Decreased expression (4):
- RCC1 (regulator of chromosome condensation 1)
- ARFGAP3 (ARF GTPase activating protein 3)
- TMEM50A (transmembrane protein 50A)
- AQR (aquarius intron-binding spliceosomal factor)
